Gene list: AF-25-BS76_0.01uM
Species: Homo sapiens
Database: Harmonizome dataset NIBR DRUG-seq U2OS MoA Box Gene Expression Profiles
Description: Dose=0.01uM, Alectinib, ALK Tyrosine Kinase Receptor Inhibitors;Echinoderm Microtubule-Associated Protein-like 4-ALK Tyrosine Kinase Receptor (EML4- ALK) Inhibitors targeting ALK, EML4 (Novartis, 49806720)
Link: https://pubchem.ncbi.nlm.nih.gov/compound/49806720
Set type: drug perturbation
Association: gene-drug perturbation associations by differential expression of gene following drug perturbation
Measurement: gene expression by RNA-seq

Decreased expression (2):
DHX40, ZNF3
